quinpirole-456
Homo sapiens, Harmonizome dataset CMAP Signatures of Differentially Expressed Genes for Small Molecules

Set type: small molecule perturbation
Association: gene-small molecule associations by differential expression of gene following small molecule perturbation
Measurement: gene expression by microarray

Increased expression (99):
EFS, KIF5B, DOK5, ATXN2, PLSCR3, PPFIBP1, CCZ1B, PHC1, NUDT2, WDR77, KREMEN2, CDK6, RIC8A, DEFB126, TSHB, NFAT5, MYL12B, EFEMP2, MBNL2, KCNJ5, PHIP, TCF3, ZNHIT1, ZFP36, ZNF276,
CBX8, RHOD, GP2, SLPI, LEMD3, HS6ST1, GYPB, TG, TRIM29, KLHL36, GAB2, PIP5K1A, CDC42BPB, MNAT1, COL18A1, PTGDS, DRP2, LGALS8, GAS7, RPS28, SZRD1, CLN8, VAC14, GNB1L, FSD1,
SLC17A7, IGFBP3, TGFA, GRIP2, GATAD1, EXOC2, ZNF654, COBL, ATP7A, SOAT1, GPRIN2, ZNF518A, RPS6KA4, ALCAM, CPOX, TNFRSF21, DDC, HIVEP3, EIF4EBP2, SH2B2, TRAPPC14, CDK19, RHOBTB3, RNF220, DAXX,
SIGMAR1, RDH11, RUNX2, MT3, TAOK2, ATP2A3, BBOF1, CHMP1B, ALLC, THBD, THBS4, RUNDC3A, SEMA6D, IL11, NF1, LINC00574, NAGA, TP53I11, MXD4, PAFAH1B1, IL15RA, SIDT2, PLGRKT, BAHCC1

Decreased expression (100):
- ACVR2B (activin A receptor type 2B)
- ALDH2 (aldehyde dehydrogenase 2 family member)
- ALPK1 (alpha kinase 1)
- ARSA (arylsulfatase A)
- ASB6 (ankyrin repeat and SOCS box containing 6)
- ATXN8OS (ATXN8 opposite strand lncRNA)
- BAGE (B melanoma antigen)
- BMP10 (bone morphogenetic protein 10)
- BSCL2 (BSCL2 lipid droplet biogenesis associated, seipin)
- BTN2A3P (butyrophilin subfamily 2 member A3, pseudogene)
- CARTPT (CART prepropeptide)
- CAV3 (caveolin 3)
- CCDC71 (coiled-coil domain containing 71)
- CD300C (CD300c molecule)
- CD53 (CD53 molecule)
- CD83 (CD83 molecule)
- CDK18 (cyclin dependent kinase 18)
- CDK5RAP2 (CDK5 regulatory subunit associated protein 2)
- CLPB (ClpB family mitochondrial disaggregase)
- CNGB3 (cyclic nucleotide gated channel subunit beta 3)
- COCH (cochlin)
- COG7 (component of oligomeric golgi complex 7)
- COQ8A (coenzyme Q8A)
- CRYAB (crystallin alpha B)
- CYB5R2 (cytochrome b5 reductase 2)
- CYP2B7P (cytochrome P450 family 2 subfamily B member 7, pseudogene)
- DIO3 (iodothyronine deiodinase 3)
- DNAI1 (dynein axonemal intermediate chain 1)
- DYNC1I1 (dynein cytoplasmic 1 intermediate chain 1)
- DYRK3 (dual specificity tyrosine phosphorylation regulated kinase 3)
- DYSF (dysferlin)
- ECM2 (extracellular matrix protein 2)
- EGFL6 (EGF like domain multiple 6)
- EGFL7 (EGF like domain multiple 7)
- EVPL (envoplakin)
- FGFBP1 (fibroblast growth factor binding protein 1)
- FOLR2 (folate receptor beta)
- FOXC1 (forkhead box C1)
- FOXD1 (forkhead box D1)
- GABARAPL3 (GABA type A receptor associated protein like 3 (pseudogene))
- GDF9 (growth differentiation factor 9)
- GNG4 (G protein subunit gamma 4)
- GUCY1A1 (guanylate cyclase 1 soluble subunit alpha 1)
- H1-3 (H1.3 linker histone, cluster member)
- HAND1 (heart and neural crest derivatives expressed 1)
- HCG9 (HLA complex group 9)
- HERPUD1 (homocysteine inducible ER protein with ubiquitin like domain 1)
- HTR1B (5-hydroxytryptamine receptor 1B)
- IRAK4 (interleukin 1 receptor associated kinase 4)
- KIR2DL3 (killer cell immunoglobulin like receptor, two Ig domains and long cytoplasmic tail 3)
- LIAS (lipoic acid synthetase)
- LMBR1L (limb development membrane protein 1 like)
- LRCH1 (leucine rich repeats and calponin homology domain containing 1)
- LZTS3 (leucine zipper tumor suppressor family member 3)
- MACIR (macrophage immunometabolism regulator)
- MGC2889 (uncharacterized protein MGC2889)
- MIS18BP1 (MIS18 binding protein 1)
- MMP17 (matrix metallopeptidase 17)
- MPZ (myelin protein zero)
- MRPL12 (mitochondrial ribosomal protein L12)
- MTCP1 (mature T cell proliferation 1)
- MYBL2 (MYB proto-oncogene like 2)
- OAS3 (2'-5'-oligoadenylate synthetase 3)
- OTOR (otoraplin)
- PCOTH (prostate and testis expressed opposite C1QTNF9B and MIPEP)
- PEX26 (peroxisomal biogenesis factor 26)
- PF4 (platelet factor 4)
- PNMA8A (PNMA family member 8A)
- PRPH2 (peripherin 2)
- PSAT1 (phosphoserine aminotransferase 1)
- PUS7L (pseudouridine synthase 7 like)
- RNF39 (ring finger protein 39)
- RUFY2 (RUN and FYVE domain containing 2)
- S100A1 (S100 calcium binding protein A1)
- SDC3 (syndecan 3)
- SIGLEC5 (sialic acid binding Ig like lectin 5)
- SIL1 (SIL1 nucleotide exchange factor)
- SLC5A1 (solute carrier family 5 member 1)
- SLC66A1 (solute carrier family 66 member 1)
- SLC66A3 (solute carrier family 66 member 3)
- SLC6A3 (solute carrier family 6 member 3)
- SLC9A7 (solute carrier family 9 member A7)
- SNHG3 (small nucleolar RNA host gene 3)
- SULT4A1 (sulfotransferase family 4A member 1)
- SYNDIG1 (synapse differentiation inducing 1)
- TBXT (T-box transcription factor T)
- TMEM176A (transmembrane protein 176A)
- TRAIP (TRAF interacting protein)
- TRMT2A (tRNA methyltransferase 2A)
- TRPM2 (transient receptor potential cation channel subfamily M member 2)
- TVP23B (trans-golgi network vesicle protein 23 homolog B)
- VSIG4 (V-set and immunoglobulin domain containing 4)
- WNT16 (Wnt family member 16)
- ZNF180 (zinc finger protein 180)
- ZNF358 (zinc finger protein 358)
- ZNF408 (zinc finger protein 408)
- ZNF432 (zinc finger protein 432)
- ZNF528 (zinc finger protein 528)
- ZNF668 (zinc finger protein 668)
- ZNHIT2 (zinc finger HIT-type containing 2)
